Organism: Homo sapiens
Source: Enrichr library LINCS L1000 Chem Pert Consensus Sigs
Set type: genes differentially expressed after treatment with a drug or compound
Resource: https://maayanlab.cloud/sigcom-lincs/#/Download

Up-regulated or higher (246):
DNAJC10, RBM34, HIP1, TSPAN4, BHLHE41, SLC39A8, TANK, PTHLH, NPTX2, EIF1AY, PGC, LAMP1, CANT1, RECQL, UGT2A3, HACD2, OASL, GPX3, ABHD6, GATC, CCK, SPAG5, CTSZ, METTL9, VDR,
AGPS, CADM1, RNF128, DHRS11, SLC31A1, CDK18, GGT1, CDIPT, RNFT1, SERPINI1, AREG, CDK5R1, TBL1XR1, HSP90AA1, IL6R, POSTN, TNFAIP6, TNFRSF11B, SLC35D1, GDPD3, ATP8B1, COXFA4L2, CPM, PRPF4, GRAMD4,
S100A2, GSR, SLC7A5, IFNGR1, KIT, PTGER4, UBA6, GGH, RMND1, BPHL, SQLE, KRT14, RBM3, TUBB2B, SULT1A1, ADGRG2, SAMD9, GNA13, KRT1, IFIT3, ZNF512B, DPYSL2, SORBS3, TMT1A, NAGK,
IARS2, COTL1, AUTS2, NR1H3, SLC1A1, USP6NL, MYH11, PNMA2, LY96, PAPSS2, SLC1A4, NR3C1, ACAA2, HOXC10, OSTF1, PDZK1, ITM2A, TLR4, SHCBP1, WIF1, TAGLN2, NELL2, CORO1A, PLEKHM1, KCTD12,
RET, TLR2, IL1R2, CYTL1, NCK1, ARPC3, PAK1IP1, TMEM176B, SLC2A3, TRIM29, MRPL19, TXN, NETO2, KLHL7, LPCAT1, NUBPL, PRIM2, GINS4, NTRK2, TFF3, PTK6, CDC20, IFIT1, ABCC3, SMAP1,
PSMD11, PTGER2, GASK1B, ASAP1, IVL, CPT1A, SNX10, ACTA2, PCYOX1, ZNF721, SGPP1, OAS1, PAK6, SIRPA, ASS1, PALLD, AQP9, OSBPL11, ANK2, BCL6, ADIRF, FABP4, KAT6B, CITED2, CHEK2,
CRK, ABR, CX3CR1, SLC35G2, SUSD5, GDE1, AK4, EEF1D, SPRR2B, LILRB4, PPP4R3A, IFI16, SALL1, HS3ST3A1, HOXC6, KCNJ15, MKNK1, IFIT2, PELI1, CALML5, KIF20A, GALNT6, NVL, MILR1, FLNA,
LTA4H, HOXB7, RGS13, ABCG2, HOOK1, DCLK1, RGS5, LSM5, CRYBG1, FBXO11, CFD, LAMB3, HAUS6, CARD10, RAC2, DZIP1, DHRS2, TMEM87A, EXOC5, GK3, THBS2, CD36, NNT, RPS4Y1, EIF2S3,
STUB1, SASH1, NPIPB3, CSRP1, RBM47, BFAR, ENAH, CXCL14, AP1S2, COG7, HSPB8, GMCL1, SPARC, AKR1C2, SLC16A1, TGFA, HERC5, YIPF5, STK17A, CHST1, SDF2L1, ZMYM2, FCGRT, TRAM1, PPARG,
NAAA, GALNT11, ATP6V1H, MAGT1, HIPK3, TOB1, RSL1D1, SLC7A7, SLC4A4, SCD, SLC25A1, ASPH, WNT5A, BCAT1, CRABP1, DEGS1, MMP3, PTEN, TMEM47, PKP1, TAGLN

Down-regulated or lower (243):
CFTR, CTPS1, CAMP, ELOVL5, CRP, HBD, HSPB6, CKMT2, KYNU, NID2, SLPI, CEP57, DNMBP, COQ8A, UPK1B, EPB41L2, MID1, GLO1, CKM, FLNC, BLNK, SLN, CKB, TCL1A, PLA2G2A,
GHR, SMYD3, VTN, PARP8, PIK3R1, GABRP, E2F6, RCN2, MSMB, USP48, FAM111A, UBR4, EGFL6, DUOX2, LARP4B, ELANE, ITGB1BP1, S100A8, FBXL7, CDC42, ARAP2, CSGALNACT1, ELK3, DNAJA3, VWA8,
DLD, PIGT, IFITM3, ZBTB38, NXN, NDUFV2, GYG1, HSPB7, HEPH, CASP10, FOXD1, MRPS7, FGA, ST6GALNAC2, ENPP4, RNASE2, TSPAN15, ITIH3, NHERF1, PRR15L, GGA3, ZNF586, BPI, GBP1, LTF,
FGG, OLFM4, REXO2, CFB, GBE1, IDH2, NAMPT, PCNA, SCD5, RPN2, MRPL58, BAD, MAMLD1, MAPKAPK2, HSD3B2, PRG2, RBP1, GOLM1, LHPP, OPHN1, MYB, RUBCNL, RAB5IF, ENO2, SOCS2,
TCIM, LCN2, MAPK6, NUP85, CPS1, DEFA4, ATP2B4, ANKRD27, MLPH, SPEN, TBCB, PCP4, TDO2, NFATC3, FSTL1, NCAM1, PILRB, BMI1, HLA-DMB, CP, FAF1, P4HTM, PAN2, HMG20B, TARP,
DIMT1, TGM2, TRAF5, TIMP1, TECR, DUSP5, PERP, DDX17, NPY, PLPP2, TPPP3, SCGB1A1, DDX42, NDUFS1, MAN1A2, LBH, VCL, CCND2, PANK2, PFKM, MRPS16, FAM171A1, GC, GNAS, VPS13B,
MYBPC1, EPHA3, PRPS1, STK39, SLCO1B3, SDC3, PDPK1, LLGL2, CYCS, TACSTD2, PROM1, TTR, CNN3, OXTR, MLF1, GJA1, SPRY4, PSD3, PLBD1, CXCL8, IFT57, GALNT7, CEACAM8, ST6GALNAC5, SMTN,
BTBD3, CDC25B, TMC5, PRKAR2B, SSX2IP, SERPINA3, GZMB, VAMP3, TF, KCNK3, HACD1, RASGRP1, FXYD5, RALY, SH3BGR, TM4SF4, MB, ANXA3, AHNAK, LEF1, SUMO4, GRB2, ITGAE, UQCRFS1, F5,
COMMD3, RASA1, PIEZO1, YME1L1, F3, ZNF318, TNFRSF21, PTCH1, CDR2L, SLC12A2, NFAT5, TMSB15A, ECM1, SERPINB9, ARG1, CHMP4A, MT1E, CRISP3, MAP7, SOX9, PHACTR2, BIK, TPD52, SLCO4A1, LRIG1,
ACTC1, DACH1, RUVBL1, POLR2I, LRBA, KCTD2, SRPX, ST6GAL1, MX1, LDLRAD4, PDP1, ALPK3, TOMM34, APOA1, REPIN1, CD40, AGT, CDK19

Set: Levodopa
